Set: MCF7 BMS-911543 1ΜM 24H
Species: Homo sapiens
Database: Enrichr library Sciplex Drug Perturbation Signatures 2025
Set type: genes differentially expressed after treatment with a drug or compound
Resource: https://jaspar.elixir.no/

Up-regulated or higher (500):
ABHD2, ABHD3, ABL1, ACBD3, ADAMTS19, ADI1, AGAP1, AGO2, AGR2, AKAP9, ALDH6A1, ALDH7A1, ANKIB1, ANKRD26, ANP32B, AOPEP, AP1G1, AP3B1, ARFGEF2, ARID2, ARSG, ARTN, ASAP2, ATAD2, ATAD2B,
ATG7, ATP11B, ATP1A4, ATP1B1, ATP2A2, ATP8B2, ATXN7L1, AVEN, BCAM, BCL2L1, BCOR, BICD1, BICRAL, BMERB1, BRI3BP, BRIP1, BSG, BTBD7, BZW2, CA12, CACNG4, CALM2, CAMSAP2, CAPN1, CASK,
CASP8AP2, CCDC125, CCDC170, CCDC57, CCDC85C, CCND3, CCNE2, CCNY, CCSER1, CCT5, CCZ1B, CD151, CD81, CDC27, CDC42BPB, CDK19, CDK6, CDK8, CDPF1, CDV3, CELF1, CEMIP2, CENPB, CENPE, CEP112,
CFDP1, CHST15, CLIP1, CLSTN2, CNBP, COA1, COG4, COL18A1, COL5A1, COPS5, CORO1B, COX5B, COX7A2, COX7C, CPA6, CSDE1, CST3, CTCF, CTTN, CUEDC2, CUTA, CUX1, DCAF5, DDI2, DDX5,
DDX50, DDX6, DGCR8, DHDDS, DIAPH3, DIDO1, DNAJC22, DNM3, DOP1B, DPP8, DSCAM, DST, DSTYK, DTL, DTNA, DUT, EBPL, ECE1, EDA, EEA1, EEF1A2, EHMT1, EIF1, EIF3K, EIF4G3,
ELMOD3, ELOVL6, ENO1, ENSA, EP400, EPC1, ERBB3, ERBIN, ERC2, ERGIC1, ERLEC1, EXOC6, EXOSC5, FAF1, FAM120B, FAM13B, FAM91A1, FANCA, FAU, FBH1, FBP1, FBXO22, FLNA, FMN1, FNDC3A,
FTSJ3, FXYD3, FYCO1, GAPDH, GDE1, GDI2, GINM1, GK5, GLI3, GMPS, GNA14, GNAS, GNB1, GNB2, GPAA1, GPHN, GPR137, GPR137C, GRINA, GSE1, GTF2I, GTF3C2, H1-10, H3-3B, HACD1,
HACL2, HADHA, HEATR6, HELLS, HIP1, HMCES, HMCN1, HMGB1, HNRNPAB, HNRNPC, HNRNPF, HOOK2, HSP90AA1, HSPB1, HSPH1, IL4R, IMMP2L, INTS8, IP6K2, IPO7, IQGAP1, ITGB4, ITM2B, JMJD1C, KANSL1,
KCNK1, KDM4C, KIAA1191, KIAA1958, KIF11, KIF3B, KPNA2, KPNB1, KRT18, KRT8, KTN1, LATS1, LCOR, LDLRAD4, LEPROT, LIMS1, LLGL2, LOC112694756, LPP, LRCH3, LRIG1, LRPAP1, LY6E, MAML3, MAP3K1,
MAP3K11, MAP3K13, MAP3K20, MAP7, MAPKAP1, MARCHF3, MARK3, MAU2, MB21D2, MBOAT7, MCM7, MDGA2, MED13, MELK, MICAL3, MKNK2, MLLT10, MLPH, MLXIP, MNX1, MPP2, MRPL13, MRTFB, MSL2, MTG2,
MYCBP2, MYL6, MYO10, MYO9A, MYO9B, NAA25, NBEAL1, NCALD, NCAPD2, NCOA2, NCOA3, NDUFAF6, NELFCD, NFIB, NGLY1, NOL11, NONO, NOP53, NSD2, NUBP2, NUCB1, NUFIP2, NUP160, NUP58, NUSAP1,
OGT, ORAI2, OSBPL10, OTUD7B, PABPC1, PATJ, PBRM1, PCBP2, PCCA, PCMT1, PCSK6, PCYOX1, PDE8A, PDPR, PDXK, PEAK1, PEX14, PFDN4, PFN1, PHACTR2, PHC3, PHKG2, PHLDA2, PHTF2, PKIB,
PKM, PKN2, PLD3, PLXDC2, PLXND1, POGZ, POLR1A, POTEF, PPDPF, PPIB, PPM1E, PPP3CA, PRIM1, PRKCH, PRKCI, PRKCSH, PRKDC, PRPF8, PRRC2C, PRSS23, PSMA3, PSMD14, PTPN6, PTPRA, PTPRF,
PTPRJ, PTPRK, PUM1, RAB1A, RAB3D, RAB3IP, RAD51B, RALGPS1, RANBP10, RANBP17, RAP1B, RAPGEF2, RASSF3, RBCK1, RBM3, RBM4, RC3H1, RERE, RIPK1, RNASE12, RNF10, RNF150, RPL11, RPL12, RPL13A,
RPL15, RPL18, RPL19, RPL21, RPL28, RPL29, RPL30, RPL32, RPL35, RPL35A, RPL36A, RPL37A, RPL39, RPL7A, RPL7L1, RPLP1, RPLP2, RPS11, RPS12, RPS16, RPS17, RPS18, RPS2, RPS24, RPS27A,
RPS28, RPS3, RPS5, RPS6KA3, RPS8, RRM1, RRM2, RSL24D1, RTN4RL1, S100A11, SBNO1, SCAF11, SCAP, SCRN1, SEC63, SELENOF, SEPTIN9, SERINC3, SERP1, SERPINA3, SF1, SF3A3, SFI1, SFTPA2, SFXN2,
SH3D19, SH3RF1, SH3YL1, SIX4, SKI, SLC23A1, SLC25A29, SLC35B4, SLC35F5, SLC39A10, SLC39A6, SLC7A1, SLC7A2, SLC9A2, SMCHD1, SMG6, SMNDC1, SMURF1, SMURF2, SMYD3, SNRPA1, SNTB2, SOS1, SPAG7, SPTAN1,
SPTSSB, SRSF11, SSR2, SSR3, SSR4, STARD10, STIP1, STMN1, STT3B, STYXL1, SUCLG1, TAF2, TANK, TERF2IP, TET1, TEX2, TFDP2, TFRC, TGIF1, THEM6, TIAM1, TIMP1, TJP3, TK1, TMBIM4,
TMEM131, TMEM168, TMPRSS4, TMTC2, TOMM20, TOPBP1, TPBG, TPI1, TPM3, TPT1, TRAPPC9, TRIM33, TSEN54, TSPAN15, TTC39B, TUBB4B, TUBD1, TUFM, UBA52, UBE2I, UBE2N, UBE2R2, UBL4A, UBN2, UBR5,
UBXN4, UGDH, UPF3B, UXS1, VDAC2, VPS51, WBP1L, WDR33, WIPI2, WWOX, WWP1, XPO5, ZMIZ1, ZMYM4, ZMYM5, ZMYND11, ZNF277, ZNF282, ZNF516, ZNF654, ZNF782, ZNF785, ZNF804B, ZNF83, ZNHIT1

Down-regulated or lower (498):
ABAT, ABCA2, ABCB9, ABCC3, ABCC5, ABI2, ABLIM2, ACACA, ACBD6, ACSL3, ACTG1, ACTN4, ACTR3, ADAR, ADGRL1, AFDN, AK1, AKAP13, AKAP8L, ALMS1, AMFR, ANAPC10, ANAPC7, ANKRD11, ANKS1A,
ANLN, APBB2, APOD, APP, AREG, ARHGAP35, ARHGAP44, ARHGEF10L, ARID4A, ARID5B, ARL15, ARL3, ARPC1B, ASCC1, ASCC3, ASH1L, ATOSA, ATP8B1, ATP9A, ATXN2, ATXN2L, AVL9, B4GALT1, BAZ1B, BCAS1,
BCAS3, BCAS4, BCL2, BCLAF1, BIRC6, BMPR1B, BMPR2, BPTF, BRWD1, BST2, BTAF1, BTBD10, BTN3A3, C2CD3, CADM1, CADPS2, CALCR, CAMKMT, CBFB, CBX1, CCDC12, CCDC47, CCDC88C, CCND1, CDK13,
CENPP, CEP350, CHCHD3, CHD4, CHD9, CLASP1, CLDN4, CLSTN1, CNOT6L, COG5, COL4A5, COMMD10, CRIM1, CTNNA1, CTSD, CUL3, CXXC5, CYRIB, DAAM1, DAGLB, DCAF7, DCDC2, DCPH1, DDOST, DDX18,
DIP2B, DLC1, DNASE2, DPM1, DPY19L1, DSG2, DSPP, DTNB, DYNC1LI1, ECPAS, EEIG2, EIF2AK1, EIF2AK2, EIF3H, EIF3I, EIF4A3, EIF4B, ELOF1, ELOVL2, EMCN, EML5, ERBB4, ERC1, ESR1, ETF1,
EVI5, EVL, EXOC4, EZR, FAM222B, FANCC, FARS2, FASN, FBXL17, FBXL20, FBXO11, FBXO33, FBXW11, FBXW7, FHIT, FKBP15, FNDC3B, FOXK2, FOXP1, FRAS1, FRMD5, FRYL, FTO, GALC, GALNT1,
GALNT10, GALNT6, GANAB, GATA3, GFRA1, GGA2, GLE1, GLYR1, GOLGA4, GOLGB1, GPATCH8, GPBP1, GPC6, GRB2, GREB1, GREB1L, GSK3B, GTF2A1, GTF3C1, HDGF, HEATR5B, HEBP2, HECW2, HELZ, HERC1,
HERC4, HID1, HIF1A, HIPK1, HM13, HMGCR, HMGN1, HNRNPM, HS3ST3A1, HSP90B1, HSPA5, HSPA9, HUWE1, IDH2, IFI27, IFI6, IFITM3, IGBP1, IGF1R, IGFBP5, INO80, INPP4B, INTS1, INTS10, IPO9,
ISG15, ITFG1, ITGA2, ITGAV, ITGB1, ITPRID2, ITSN2, JAK2, JARID2, JPT1, KCNK6, KDM3A, KDM5A, KDM5B, KIF5B, KLF7, KLHDC10, KNL1, KRT19, KYNU, LARGE1, LARS1, LDLR, LEO1, LGALS3BP,
LHPP, LIN52, LRMDA, LRP11, LRP1B, LRP6, LYPD6B, MACC1, MAGT1, MAP4, MAP4K4, MAP4K5, MAPKAPK2, MARCHF7, MAST4, MBD4, MCU, MDM2, MEF2A, MEIS2, MICU1, MIDEAS, MPHOSPH9, MPP7, MREG,
MRFAP1, MRTFA, MSI2, MTA3, MTCL2, MTFR1, MTMR4, MTOR, MUC16, MYH9, MYOF, NBAS, NCAM2, NCOA1, NCS1, NEBL, NECAB1, NEDD9, NEMF, NFAT5, NINL, NMD3, NPTN, NR4A1, NR6A1,
NRCAM, NRG3, NSD1, NSD3, NT5DC1, OAS3, OSBPL9, OSTF1, PA2G4, PARP14, PAWR, PBX3, PCED1B, PCMTD1, PDIA4, PDS5A, PDZD8, PHACTR4, PHYKPL, PIK3R1, PKP4, PLCB1, PLCXD3, PLEKHA8, PLXNA4,
PMEPA1, PMPCB, PNKD, PPFIA1, PPM1H, PPP1R13L, PPP2R5E, PPP6C, PPP6R2, PRCC, PRDX1, PRELID1, PROSER2, PRR11, PRRC2B, PSMA4, PSMD2, PSMD6, PSME1, PTBP3, PTEN, PTK2, PTPN1, PTPN13, PTPN14,
PTTG1IP, R3HDM2, RAB31, RABEP1, RASSF8, RBM6, RBMS1, RDX, RFWD3, RFX7, RMND5B, RNF130, RNF19A, RPL14, RPL4, RPS19, RPS6, RRBP1, RRP1B, RSF1, RSRC1, RUNX1, SAMD12, SASH1, SCAMP2,
SCUBE2, SDK1, SEC31A, SECISBP2, SEMA3C, SEPHS1, SEPTIN6, SERINC5, SETD1A, SFXN5, SHANK2, SIAH2, SIN3A, SINHCAF, SIPA1L3, SKIL, SLC19A1, SLC1A5, SLC25A21, SLC25A25, SLC35D4, SLC35E3, SLC38A12, SLC44A1, SLC6A4,
SLF1, SMC1A, SMIM14, SMIM44, SND1, SNED1, SNRPB, SNRPD2, SNX29, SON, SORT1, SPIDR, SPINT2, SPTLC2, SRGAP1, SRRM1, SRRM2, SSBP2, ST3GAL1, STAG2, STARD13, STAT1, STAU1, STC2, STK24,
STOX2, STRN3, STX16, SUCLG2, SUCO, SVIL, SYNCRIP, TACC1, TAF7, TANC2, TAOK3, TATDN1, TBC1D9, TBK1, TBL1X, TBL1XR1, TBX2, TENT2, TET2, TFF1, THOC2, THOC7, THRAP3, THRB, THSD4,
TJP1, TMCC1, TMED10, TMED8, TMEM178B, TMEM184A, TMEM205, TMEM64, TMEM87A, TMPO, TNFRSF11B, TNFRSF12A, TNPO2, TOGARAM1, TOM1L2, TOP2A, TOP6BL, TP53BP1, TPD52L1, TPM4, TRA2A, TRIM37, TRIM56, TRIO, TRIP12,
TRPS1, TSC22D2, TSEN2, TTC19, TTC27, TTC28, TTF2, TTLL10, TUBA1C, TUFT1, TXN2, TXNRD1, UACA, UBAC1, UBE2B, UBE2G2, UBE4B, UBR3, UBTF, UGGT2, ULK4, USP14, USP32, USP34, USP47,
USP54, UTRN, UVRAG, VAV3, VCL, VMP1, VPS13A, VPS13B, WASHC5, WDFY3, WWC1, WWC2, XPO4, ZBTB35, ZC3HAV1, ZDHHC7, ZFHX3, ZMYM2, ZNF217, ZNF609, ZNF652, ZNRF1, ZXDC
